Organism: Homo sapiens
Source: Harmonizome dataset CM4AI KOLF21J CRISPRi Gene Perturbation Atlas
Set type: gene perturbation
Association: gene-gene perturbation associations by differential expression of gene A following perturbation of gene B
Measurement: gene expression by RNA-seq

Increased expression (227):
CYP2F1, PLEKHG7, MYBPHL, SLC5A8, AKR7L, SCGB3A1, TEX13A, TEX13B, PCDHB6, HES7, HLF, CES1, OR2A25, C4orf17, ARL5C, DMP1, GGT5, PRB2, KLHL30, RAB44, COX7A1, CD300E, GLYAT, OSGIN1, UNC13C,
KIF2B, CRYGC, MRC1, LDHC, SPACA3, TNFSF4, SLC22A9, SLC22A7, HES2, CCDC38, TMEM89, TRIM15, IL5RA, C6orf58, OLIG2, OTUD6A, CYP4F12, ABCG4, PRODH, LRRC10B, KCNE4, PNLDC1, CD79A, TBC1D3I, IRAG2,
GBP4, GBP6, MCHR2, BEND2, DNAAF1, ABCC11, SAG, RDH8, ALPG, INKA1, MSANTD5, FAM240C, KIF1C-AS1, C1orf232, ZNF593OS, SERTM2, MAJIN, TENT5D, TMEM273, DIPK1C, BDKRB2, TTR, SPATA22, SLC12A3, KCNT1,
GLP2R, C1QL2, FAP, APOBEC4, PGC, PNMA6F, OVOL3, NPFF, EXOC3L1, NR0B1, GPR37L1, LY6H, KHDC1L, TBX10, DYNLRB2, GATA6, MROH5, BEST3, ASIC3, CXCL14, C2orf66, NOG, TMEM132E, FNDC8, IL17REL,
LRCOL1, SLC40A1, DHH, THTPA, HOPX, SLC22A24, CATIP, ILDR2, RUFY4, FSHR, PTPN20, FGR, TF, EDN2, MAP3K19, CCL15, LCN9, SCML4, CYSLTR1, CXCR5, BPIFB1, HMGCS2, TMED6, CPA3, HHLA2,
TREH, TRIM55, FAM209B, PIH1D2, C2CD4A, GPR12, POF1B, CLDN34, AMN, ANKRD33, PRR15L, GBX1, LANCL3, PITX2, CD33, TTC24, TEX29, SLC17A3, GJC2, PADI1, LRRC24, SIDT1, PRSS22, ITGA8, IL23R,
ALDH8A1, KRTAP5-2, EPHB3, ADAM20, GPBAR1, CARNS1, SLC7A4, CLCA1, SCN3A, ZBED6, DAPL1, FCAR, RGS8, RNF148, MYLK2, ALDH3A1, GABRB3, ZNG1C, SNX8, PTPN7, CRIPTO3, SUPT5H, UBA3, MYO16, SGPP2,
C1orf54, EIF3H, POLR2H, RBFOX1, DYRK3, GSTK1, NPHP4, RNF24, ST8SIA6, RASGEF1B, BBOX1, OSBPL6, KCNAB3, IQCK, DHCR7, AASDHPPT, TMEM222, NAV2, THOC3, POGZ, OSBPL11, RGS7BP, MS4A4A, SHBG, CDH17,
ADAT3, SCNN1G, MMP21, ACTA2, PRSS50, CRX, CHRNB3, DNA2, NCOA3, RPAP1, BMP2, PDCD6IP, BRSK1, SCO2, TRPC7, ZDHHC22, H2AC4, ABHD3, MFSD11, TERF1, INSL3, MAP1LC3A, EHD3, EVA1C, SUSD2,
STXBP2, B3GALNT2

Decreased expression (105):
CHRNA10 OGG1 ACSM1 HGD ENTHD1 SCARA5 EBF3 ZNF98 ACTL10 EDAR TRPV6 MS4A15 VCX GAD2 NR4A2 TMEM200C TNS4 CRYGN PTCRA LCP2 FAM181B TTLL10 LYSMD1 CATSPER4 AKR7A3
LYPD5 TMOD4 CCN3 RASA4 GPRASP3 CFAP157 THSD8 TEX19 PNLIPRP2 AGAP2 ZNF843 FAM186A POU2F3 SPATC1 FOXN4 RBL1 RUMY3 ISL1 SPMIP10 SLC31A2 CHST9 CABLES2 COX7A2 KASH5 AQP5
CCDC192 TM2D3 PNMA1 EIF2D AATF ARMCX6 ATP5MC1 RAB9B ARHGEF6 SLC2A6 CNNM4 YEATS2 CDC42EP1 GP1BA ADPRH CAPN10 S100Z CNR1 ZSCAN1 AGMO CFAP298 RPS26 ZNF540 SCAF11 ITPRID1
GNMT TCEAL4 LOC114841035 MYT1L SLC9A7 ZNF394 RPP38 MRM3 IMMT ZNF623 RPL36 GLDN SLC50A1 GCNT1 C12orf43 SH3BGRL RNF32 VWA5A ZNF488 KRT18 H2AC6 TBK1 USP38 PIERCE2 ANO8
NR2C1 EFNB2 FSTL3 ZNF286A CLDN1

Gene set: NPAS3
neuronal PAS domain protein 3. This gene encodes a member of the basic helix-loop-helix and PAS domain-containing family of transcription factors. The encoded protein is localized to the nucleus and may regulate genes involved in neurogenesis. Chromosomal abnormalities that affect the coding potential of this gene are associated with schizophrenia and mental retardation. Alternate splicing results in multiple transcript variants. [provided by RefSeq, Sep 2009] (NCBI Entrez Gene Database, 64067)
